Gene set: Plasmodium falciparum_human_placenta, inflamed, chronic malaria, with prior infection control_GSE7586_microbe:344
Species: Homo sapiens
Database: Enrichr library Microbe Perturbations from GEO
Study: GSE7586
Set type: genes differentially expressed after infection
Resource: http://www.ncbi.nlm.nih.gov/geo/

Up-regulated or higher (443):
ABRACL, ACOT9, ACP5, ACSL1, ADA, ADA2, ADAMDEC1, ADAP2, ADGRE1, ADGRE2, ADORA3, AHSP, AIF1, AIM2, AKAP19, ALDH1A1, ALDH2, ALKBH3, ALOX5AP, ANKRD20A9P, ANKRD22, ANO3, AOX1, AP1S2, APOBEC3A,
APOC1, AQP9, ARGLU1-DT, ARHGAP15, ARHGDIB, ARRB2, ATP1A4, BBS2, BCL2A1, BEX1, BORA, BRCC3, BTK, C1orf162, C1orf54, C1QA, C1QB, C1QC, C3, C3AR1, C5AR1, CA2, CALHM6, CAPG, CARF,
CASP1, CCK, CCL18, CCL3, CCL4, CCL5, CCR1, CCR2, CCR5, CCRL2, CD163, CD1D, CD2, CD300A, CD300LF, CD302, CD37, CD38, CD48, CD52, CD53, CD72, CD74, CD84, CD86,
CDC42SE2, CEP170, CFH, CFHR1, CFP, CHI3L1, CHI3L2, CHST15, CLDN8, CLEC4A, CLEC7A, CLIC2, CORO1A, COTL1, COX7B2, CPXM2, CRH, CRHBP, CRTAM, CTSB, CTSC, CTSH, CTSS, CX3CR1, CXCL10,
CXCL13, CXCL16, CXCL9, CXCR4, CYAT1, CYB5R4, CYP51A1, CYTIP, DAPP1, DDIT4, DEFA3, DEMA1, DHRS4, DOCK2, DRC9, ECHDC3, EEIG2, EGR1, EGR2, EGR3, EMP3, EVI2A, EVI2B, FBP1, FCER1G,
FCGBP, FCGR1BP, FCGR1CP, FCGR3A, FCGR3B, FCN1, FERMT3, FGL2, FGR, FKBP5, FPR1, FPR3, FTH1, FTH1P5, FTL, FYB1, G0S2, GABRB1, GALC, GALNT6, GBP5, GCH1, GGTA1P, GIMAP1, GIMAP2,
GIMAP4, GIMAP7, GLIPR1, GLIPR2, GLUL, GMFG, GOLGA8H, GPAT2, GPD2, GPR137B, GPR160, GPR18, GPR65, GPX1, GSAP, GTSF1, GZMA, GZMB, GZMK, H1-0, H1-2, H2AC11, H2AC19, H2AC8, H2BC8,
HAMP, HAVCR2, HBD, HBG2, HBM, HCK, HCLS1, HEMGN, HK3, HLA-B, HLA-DMA, HLA-DMB, HLA-DPA1, HLA-DPB1, HLA-DQA1, HLA-DQB1, HLA-DRA, HLA-DRB1, HLA-DRB5, HLA-DRB6, HLTF, HMOX1, HORMAD1, HSD11B1, HSD17B11,
ID1, IDO2, IFI16, IFI30, IGHG2, IGHV4-59, IGK, IGKC, IGKV1OR2-108, IGKV4-1, IGLL3P, IGLV2-23, IGSF6, IL10RA, IL13RA2, IL18, IL2RG, IL7R, IMPACT, IRAK3, IRF8, ISG20, ITGA4, ITGAL, ITGB2,
JAML, JCHAIN, KCNE3, KCTD12, KCTD3, KIF20A, KLF5, KLRC1, KRT81, LAP3, LAPTM5, LCK, LCP1, LCP2, LGALS9, LHFPL2, LIG4, LILRA2, LILRA3, LILRB1, LILRB2, LINC00623, LINC01095, LINC01119, LINC02899,
LITATS1, LOC100133583, LOC100133862, LOC100505497, LOC100505584, LOC100509635, LOC100509764, LOC100510495, LOC100510692, LOC284561, LOC286052, LPXN, LRIG3, LRRC25, LRRK2, LST1, LTA4H, LY75, LY86, LY96, LYZ, MAFB, MAGEH1, MAOB, MARCHF1,
MARCHF2, MARCO, MBNL1, ME2, MFSD1, MFSD6, MNDA, MOB1A, MPEG1, MROCKI, MS4A6A, MS4A7, MSANTD4, MSN, MT1E, MT1F, MT1H, MT1HL1, MT1M, MT1X, MT2A, MTHFD2, MX2, MYO1F, NAPSB,
NARS2, NCEH1, NCF1, NCF1C, NCF2, NCKAP1L, NIBAN1, NKG7, NLRC4, NLRC5, NPC2, NPL, NPR3, NUDT19, OAS1, ORC3, P2RX5, PARP4, PFKFB3, PILRA, PLA2G4A, PLA2G7, PLAC8, PLEK, PLEKHO1,
PLXDC2, PPBP, PRKACB, PRKCB, PRKCD, PRXL2A, PSMB8, PSMB8-AS1, PSMB9, PSMG1, PTGER4, PTPRC, PYCARD, RAC2, RARRES1, RASA4, RASA4CP, RASGRP1, RASSF2, RASSF4, RASSF5, RCSD1, RGS1, RGS18, RGS19,
RILPL2, RNASE11, RNASE6, RNF144B, RPS4Y1, RPS6KA1, RTN1, RTP4, S100A12, S100A4, S100A8, SAMD9L, SAMHD1, SAMSN1, SASH3, SECTM1, SERPINA1, SERPINI1, SGTB, SH3BGRL, SH3BGRL3, SHTN1, SIGLEC10, SIGLEC12, SLA,
SLAMF7, SLAMF8, SLC19A3, SLC38A6, SLC46A3, SLC7A7, SLC9A6, SLFN11, SMAP2, SMCO4, SNAI2, SOD2, SORL1, SOX17, SPIN2B, SPOCK1, SPRYD7, SQOR, SRGN, SRSF6, ST6GALNAC3, STAT1, STAT4, SUCNR1, SYNPR,
TAP1, TARP, TBXAS1, TCEAL3, TDRD12, TENT5C, TFEC, THEMIS2, TIPARP, TLR1, TLR2, TLR4, TLR8, TM6SF1, TMEM38B, TMPRSS3, TMSB4X, TMT1B, TNFAIP6, TNFSF13, TNFSF13B, TRBC2, TRDV3, TRGC2, TRIM22,
TRIM58, TTC19, TUBA4A, TXNDC16, TXNIP, TYROBP, UBD, UCP2, USP46-DT, USP9Y, VOPP1, VSIG4, WIPF1, ZBED8, ZBTB8A, ZNF302, ZNF407-AS1, ZSWIM6

Down-regulated or lower (157):
PGAP6, LRRN1, ANGPT2, LOC283588, PLEKHG6, HYOU1, MACIR, FN3KRP, CD320, AREG, SLC45A4, GNGT1, RAB6B, TLE2, RAB36, PLEKHH1, TREML2, LOC100128988, GDPD5, NFE2L3, MGAT1, MAGED4B, TWIST1, LOC154761, NXPH4,
CBLB, FICD, MAN1C1, CTSF, ERVH48-1, SECISBP2L, C1QTNF1, LINC00474, RAB38, CLN8, STBD1, MAGEA3, MAGEA9B, RDH13, OLAH, CORO2A, CLEC4M, CDH3, ERVFRD-1, MAGEA11, FBLN1, RNF39, ALPG, TCL1B, TSPAN15,
DDX17, PWWP3B, MINPP1, LOC100288617, GH2, ANGPTL4, GRAMD1B, LRP8, ALPP, ENDOU, NEK11, ZDBF2, HAPLN1, MCRIP2, NAA11, BSG, CYB561, OTUB2, PSCA, LEP, ARNT2, CRCT1, SH2B2, ODAPH, GBP3,
SPON2, SYDE1, PRRG1, LCOR, MME, ZNF117, ADAMTSL4, HILPDA, CEBPA, TPRXL, C1GALT1, CXCL1, SLC35F2, PAPPA2, CETP, SIGLEC6, CLN3, REEP3, LOC100288985, PLEKHA6, PIP, SOWAHC, TMC4, DUSP5, AVPI1,
TMEM40, CSF1R, KBTBD8, ADGRL3, KISS1, XDH, PLA2G2A, EPS8L1, INHBA, ADAM12, CD274, MBD3, PRSS8, AOC1, PEG3-AS1, CPS1, BAIAP2L1, RND3, DEPDC1B, RAB11FIP5, LOC100287572, DNAJB9, RAB3B, SGSM1, DSCR4,
PPP1R13L, SEMA4B, CORO6, FLJ44896, PTGFRN, RIPOR2, CIMAP3, METTL21C, ZSCAN9, CNKSR1, CBR1, PROM1, SYNPO2L, ZNF324, LOC653513, NPB, SLC22A11, SLC27A2, PHOSPHO1, GGTLC1, PRRG4, EPHX2, SCNN1B, FZD7, SPX,
NUCB2, CCN2, SERPINF1, FRZB, NDRG1, TNFRSF12A, CRYBG1
